# leucovorin

Organism: Homo sapiens
Source: Harmonizome dataset LINCS L1000 CMAP Chemical Perturbation Consensus Signatures
Set type: small molecule perturbation
Association: gene-small molecule associations by differential expression of gene following small molecule perturbation
Measurement: gene expression by L1000 assay

Increased expression (4):
RRP8, CASK, SLC35F2, SUV39H1

Decreased expression (4):
- PRORP (protein only RNase P catalytic subunit)
- OR3A2 (olfactory receptor family 3 subfamily A member 2)
- NOS3 (nitric oxide synthase 3)
- PPP2R5E (protein phosphatase 2 regulatory subunit B'epsilon)
